# BRD-K98143437_SB-239063_HEPG2_24_h_0.04_um

Organism: Homo sapiens
Source: Harmonizome dataset LINCS L1000 CMAP Signatures of Differentially Expressed Genes for Small Molecules
Set type: small molecule perturbation
Association: gene-small molecule associations by differential expression of gene following small molecule perturbation
Measurement: gene expression by L1000 assay

Increased expression (42):
1060P11.3, ALCAM, AP1S2, ASRGL1, CDC42, CHIC2, CXCL8, CYBA, DUSP22, EBP, EDNRB, FOLR1, FOXG1, GLIPR1, GPM6A, GPX3, HOXA5, ICAM2, IFI44L, IFIT1, IL6R, IL6ST, ISG15, KCNJ16, KLF9,
LAPTM4B, ME1, MMP7, MX2, NEBL, PLAT, PLCB1, POSTN, PROM1, RAB4A, RPS11, SPRY2, TCIM, TEX10, TSPAN13, VCAN, YTHDF1

Decreased expression (21):
- NIBAN1 (niban apoptosis regulator 1)
- LEF1 (lymphoid enhancer binding factor 1)
- DNAJA3 (DnaJ heat shock protein family (Hsp40) member A3)
- TXNIP (thioredoxin interacting protein)
- WDR7 (WD repeat domain 7)
- CAMK2N1 (calcium/calmodulin dependent protein kinase II inhibitor 1)
- HLA-DQA1 (major histocompatibility complex, class II, DQ alpha 1)
- MYO1D (myosin ID)
- HTRA1 (HtrA serine peptidase 1)
- MMP9 (matrix metallopeptidase 9)
- PEG3 (paternally expressed 3)
- EPHX1 (epoxide hydrolase 1)
- TCTN1 (tectonic family member 1)
- CHI3L1 (chitinase 3 like 1)
- CD24 (CD24 molecule)
- KRT17 (keratin 17)
- IPO13 (importin 13)
- STAR (steroidogenic acute regulatory protein)
- GREB1 (growth regulating estrogen receptor binding 1)
- MTSS1 (MTSS I-BAR domain containing 1)
- SNAI2 (snail family transcriptional repressor 2)
